PPARA DEFICIENCY MOUSE GSE6864 CREEDSID GENE 659 DOWN
Mus musculus (genes given as human orthologs), ChEA3 benchmark signatures

Content: genes that go down after a single transcription factor is knocked out, knocked down or overexpressed (GEO study)

Genes (195):
UGT1A10, CCL5, ATP5PF, DGAT2, ARGLU1, DBP, GZMA, ME1, EGLN3, TLE5, HADHB, ATP5MC3, BPNT1, PANK3, ALDH1B1, EIF5A, HSD17B11, CD36, CASP7, CREB3L3, LPGAT1, ACO2, SUSD2, RETSAT, EPHX2,
SLC13A2, RGS5, ACOT8, SEPHS2, PDCD4, CALM1, RBP2, RPS15A, DHRS4, TM9SF2, GPX2, REEP6, REG4, CFL1, MPTX1, ZBED5, FBP2, SEC14L2, SLC25A15, TGFBI, ITLN1, ACOX1, CROT, RPL36A, RPS25,
ACTG1, CLPS, TPM2, JUND, ASPA, RPL7, CYB5R3, HSD17B4, IDH1, PPIA, SLC5A1, MTTP, SLC39A1, PRDX1, MDH2, RPL28, CD74, ENTPD5, ATP5MC1, MGST1, DCN, TAGLN, ACTB, MME, ABHD6,
RPL39, AQP1, PRXL2A, PRR15, CHCHD2, DEFA5, SLC27A4, GAPDH, PTP4A2, XDH, CDC50B, SPINK4, ACE2, SLC25A20, RBM3, ADH1A, MAOA, CAT, SLC4A7, ADAMDEC1, GLRX, PCK1, CDA, CASP6, ACAD11,
SLC2A2, NHERF1, UBD, CST3, GDPD3, SLC27A2, ACADVL, RAB1A, ABHD17A, ECI1, HADHA, RPL35A, GZMB, CPT2, B2M, RPL23A, ACO1, ALDH1A1, TREH, RAB9A, ACE, PTPRC, SRGN, PIGR, TMBIM6,
ARG2, SELENOP, ALDH3A2, RNASE4, ATP5F1A, CD52, MYH9, NPTN, ACAA2, KLF5, PNLIPRP2, ABCD3, ABHD3, ACSL5, SOD1, FABP1, APOC2, DEFA4, GSTM1, ACTG2, IGKJ1, FABP2, ALDOB, GSTA1, COX5A,
ENPEP, UCP2, KDELR2, SGK1, DBI, SLC6A8, JCHAIN, ADTRP, RPS29, ETFB, EEF1A1, EIF4A1, GLO1, ATP1B1, RPL13, PDK4, FAHD1, SLC2A5, RPS20, FMO5, CELA3B, SCP2, ACADL, RPL27A, POR,
EEF1B2, CD24, NDUFV3, DYNLL2, CDR2, GOT1, DNASE1, RPS23, KCTD12, CSRP1, FBP1, ECI2, SPARCL1, RAB30, MYL9, RPS14, ADA, PSME2, ACY1, CYCS
